# Genes Changed In Mural Cells Of R6/2 Vs WT PMID32681824

Organism: Homo sapiens
Source: Enrichr library HDSigDB Human 2021
Set type: gene signatures collected for Huntington's disease research
Resource: https://www.hdinhd.org/

Genes (259):
ABCA1, ABLIM1, ABR, ACSS3, ADAM12, ADAMTS15, ADAP2, ADCY5, ADGRB3, AGMO, AHCYL2, ALCAM, ANO4, APBB2, APC, APOD, APP, ARHGAP10, ARHGAP42, ARHGEF17, ARID5B, ARL15, ARNT2, ARPP19, ARPP21,
ATAD2B, ATP13A5, ATP1A2, ATP1B1, ATP2B1, ATRX, AUTS2, BCL11B, BCLAF1, BICC1, BMP6, BRAF, BRINP1, CACNA1C, CACNB2, CADM2, CALD1, CALM1, CELF1, CEMIP, CFH, CHD2, CHRM3, CKB, CMSS1,
COBLL1, CPEB3, CPED1, CREBBP, CRIM1, CRTC3, CSMD3, CSNK1A1, CSPG4, CST3, CTDSPL, CTHRC1, CTNNA2, DAAM2, DAPK1, DENND2A, DGKB, DHX36, DIP2C, DLC1, DLG2, DMD, DOCK5, DOCK6, DPYSL2,
DST, EBF1, EDIL3, EFNA5, ENPP2, EPAS1, EPB41L2, ERC2, EXT1, EYA1, FAM193A, FARP1, FBXL7, FCHO2, FHIT, FKBP5, FLRT2, FOXP1, FOXP2, FRY, GALNT17, GATAD2B, GNAS, GPATCH8, GPC6,
GPM6A, GPM6B, GRID2, GRM3, GRM5, GRM7, GUCY1A2, GUCY1B1, HNRNPR, HSPA8, IGF2R, IGFBP7, IGSF8, INPP4B, KANSL1, KCND2, KCNK2, KCTD1, KIAA1958, KMT2C, LAMA2, LAMC1, LAPTM4A, LDB2, LIMS1,
LPAR1, LRIG1, LRMDA, LRP1B, LSAMP, MACF1, MAGI2, MAST4, MBD5, MDGA2, MERTK, MGAT4C, MICAL3, MITF, MLLT10, MPRIP, MSI2, MT-ATP6, MT-CO2, MT-CO3, MT-CYB, MT-ND2, MT-ND4, MTCL1, MYCBP2,
MYH9, NAALADL2, NAV3, NBEA, NCKAP1, NCOA1, NFAT5, NFIA, NKAIN2, NOTCH3, NRG1, NRXN1, P2RY14, PAM, PARD3, PARD3B, PAWR, PBX1, PCCA, PCDH7, PCDH9, PCM1, PCP4, PDE10A, PDE3A,
PDE4D, PDE8A, PDE8B, PDGFD, PDGFRA, PDGFRB, PDZD2, PDZRN3, PENK, PHACTR1, PID1, PIP5K1B, PITPNC1, PITPNM2, PLA2G4A, PLCB4, PLCL1, PLEKHG3, PLPP3, PLXDC2, PPP2R3A, PPP3CA, PRKCA, PTEN, PTGDS,
PTN, PTPRD, PTPRK, RAB2A, RALYL, RANBP3L, RAPGEF5, RBFOX2, RGS6, RGS7BP, RNF169, ROBO1, ROCK1, RTN3, SDC2, SDK1, SEMA5A, SESN3, SETBP1, SGCD, SGCZ, SGIP1, SIK1, SIPA1L1, SLC12A2,
SLC1A3, SLC24A3, SLC38A2, SLC4A10, SLC7A11, SLCO3A1, SMARCA2, SNED1, SOX5, SPARC, SPOCK3, SSH2, STK39, TBC1D1, TENM2, TENM3, TNS1, TPK1, TPM1, TRPC3, TRPM3, TSHZ2, TTC28, TTR, UBE2E2,
UST, UTRN, VPS13B, WLS, ZBTB16, ZEB2, ZFHX4, ZMYND8, ZNF148

Study: PMID:32681824
